dobutamine
Homo sapiens, DSigDB

Evidence: expression signature from Connectivity Map microarrays

Up in HL60 cells (2):
CD86 FTH1

Down in PC3 cells (3):
- GBX2 (gastrulation brain homeobox 2)
- CCN2 (cellular communication network factor 2)
- SERPINE1 (serpin family E member 1)

Up in PC3 cells (27):
- ISG20 (interferon stimulated exonuclease gene 20)
- CXCL2 (C-X-C motif chemokine ligand 2)
- HBEGF (heparin binding EGF like growth factor)
- STC1 (stanniocalcin 1)
- EPAS1 (endothelial PAS domain protein 1)
- CTH (cystathionine gamma-lyase)
- GPRC5A (G protein-coupled receptor class C group 5 member A)
- PTHLH (parathyroid hormone like hormone)
- S100P (S100 calcium binding protein P)
- CD55 (CD55 molecule (Cromer blood group))
- IL33R (interleukin 33 receptor)
- IL11 (interleukin 11)
- PTGES (prostaglandin E synthase)
- MAP7 (microtubule associated protein 7)
- ATF3 (activating transcription factor 3)
- TBL1X (transducin beta like 1 X-linked)
- AGR2 (anterior gradient 2, protein disulphide isomerase family member)
- CD24 (CD24 molecule)
- DUSP1 (dual specificity phosphatase 1)
- AKAP12 (A-kinase anchoring protein 12)
- TGFB2 (transforming growth factor beta 2)
- SMOX (spermine oxidase)
- CEMIP (cell migration inducing hyaluronidase 1)
- GRAMD1B (GRAM domain containing 1B)
- BCL2A1 (BCL2 related protein A1)
- TM4SF1 (transmembrane 4 L six family member 1)
- FGFBP1 (fibroblast growth factor binding protein 1)
